Organism: Homo sapiens
Source: Enrichr library LINCS L1000 Chem Pert
Set type: genes differentially expressed after treatment with a drug or compound
Resource: https://clue.io/

Up-regulated or higher (87):
- PRR5 (proline rich 5)
- RNF34 (ring finger protein 34)
- HOXD9 (homeobox D9)
- INVS (inversin)
- AMT (aminomethyltransferase)
- ENC1 (ectodermal-neural cortex 1)
- CD47 (CD47 molecule)
- CYLD (CYLD lysine 63 deubiquitinase)
- NOC2L (NOC2 like nucleolar associated transcriptional repressor)
- MISP (mitotic spindle positioning)
- DTL (denticleless E3 ubiquitin protein ligase adapter)
- PRDM5 (PR/SET domain 5)
- B3GALT1 (beta-1,3-galactosyltransferase 1)
- AMZ2 (archaelysin family metallopeptidase 2)
- AGRN (agrin)
- CPNE6 (copine 6)
- IL27RA (interleukin 27 receptor subunit alpha)
- HSPH1 (heat shock protein family H (Hsp110) member 1)
- CDH3 (cadherin 3)
- ERLIN1 (ER lipid raft associated 1)
- KCND3 (potassium voltage-gated channel subfamily D member 3)
- CLN3 (CLN3 lysosomal/endosomal transmembrane protein, battenin)
- CEP76 (centrosomal protein 76)
- ST8SIA2 (ST8 alpha-N-acetyl-neuraminide alpha-2,8-sialyltransferase 2)
- MAP2K4 (mitogen-activated protein kinase kinase 4)
- PTK2B (protein tyrosine kinase 2 beta)
- CDHR1 (cadherin related family member 1)
- AASS (aminoadipate-semialdehyde synthase)
- PPIA (peptidylprolyl isomerase A)
- ANKRA2 (ankyrin repeat family A member 2)
- MBNL2 (muscleblind like splicing regulator 2)
- KANSL1L (KAT8 regulatory NSL complex subunit 1 like)
- SRC (SRC proto-oncogene, non-receptor tyrosine kinase)
- ARF6 (ARF GTPase 6)
- ERAP1 (endoplasmic reticulum aminopeptidase 1)
- ARL4A (ARF like GTPase 4A)
- CD40 (CD40 molecule)
- ANK1 (ankyrin 1)
- SYNGR3 (synaptogyrin 3)
- CASKIN2 (CASK interacting protein 2)
- EP300 (EP300 lysine acetyltransferase)
- ABCA1 (ATP binding cassette subfamily A member 1)
- DCUN1D4 (defective in cullin neddylation 1 domain containing 4)
- KCNAB1 (potassium voltage-gated channel subfamily A regulatory beta subunit 1)
- TMEM258 (transmembrane protein 258)
- SH3BP5 (SH3 domain binding protein 5)
- SNHG20 (small nucleolar RNA host gene 20)
- ASF1A (anti-silencing function 1A histone chaperone)
- CRBN (cereblon)
- ITGB4 (integrin subunit beta 4)
- DKFZP434A062 (uncharacterized LOC26102)
- ANKRD12 (ankyrin repeat domain 12)
- DKC1 (dyskerin pseudouridine synthase 1)
- LOC100170939
- CREB1 (cAMP responsive element binding protein 1)
- KAZN (kazrin, periplakin interacting protein)
- PROS1 (protein S)
- DICER1 (dicer 1, ribonuclease III)
- USP14 (ubiquitin specific peptidase 14)
- C2orf68 (chromosome 2 open reading frame 68)
- CYP1A2 (cytochrome P450 family 1 subfamily A member 2)
- IFNGR1 (interferon gamma receptor 1)
- BNC2 (basonuclin zinc finger protein 2)
- METTL4 (methyltransferase 4, N6-adenosine)
- IL6ST (interleukin 6 cytokine family signal transducer)
- ULK2 (unc-51 like autophagy activating kinase 2)
- DDX27 (DEAD-box helicase 27)
- ALDOB (aldolase, fructose-bisphosphate B)
- TLE6 (TLE family member 6, subcortical maternal complex member)
- CCKAR (cholecystokinin A receptor)
- SMC1A (structural maintenance of chromosomes 1A)
- IL16 (interleukin 16)
- CD81 (CD81 molecule)
- ELAVL2 (ELAV like RNA binding protein 2)
- ERGIC3 (ERGIC and golgi 3)
- MELK (maternal embryonic leucine zipper kinase)
- RPAP1 (RNA polymerase II associated protein 1)
- APBB2 (amyloid beta precursor protein binding family B member 2)
- TJAP1 (tight junction associated protein 1)
- KIFC3 (kinesin family member C3)
- CCR3 (C-C motif chemokine receptor 3)
- DPT (dermatopontin)
- IGHM (immunoglobulin heavy constant mu)
- FN1 (fibronectin 1)
- ADRA1A (adrenoceptor alpha 1A)
- ABAT (4-aminobutyrate aminotransferase)
- LOXL1 (lysyl oxidase like 1)

Down-regulated or lower (24):
PDE4DIP, GJB3, PUM2, CAPRIN2, CALM1, BAIAP2, LDAH, ADCY9, ATP8B2, HUS1, APBB2, QTMAN, DPT, GABBR2, FBLN2, CCDC85B, CPSF7, ADAMTS7, BZW1, EYA2, CHCHD7, DUSP7, BRD3, ATP2A3

Gene set: CPC013 MCF7 6H-cd 01333-10.0
